# Oligonucleotides study used list, PMC5996577 (Table1)

Organism: Homo sapiens
Source: Enrichr library Table Mining of CRISPR Studies
Set type: hits from tables of published CRISPR screens

Genes (9):
GJA1 S1PR1 S1PR4 S1PR2 HAND2 NPPA NKX2-5 CYP26B1 GATA4

Study: PMC5996577
